Organism: Homo sapiens
Source: Harmonizome dataset LINCS L1000 CMAP Signatures of Differentially Expressed Genes for Small Molecules
Set type: small molecule perturbation
Association: gene-small molecule associations by differential expression of gene following small molecule perturbation
Measurement: gene expression by L1000 assay

Increased expression (12):
- H2BC8 (H2B clustered histone 8)
- DNAJC6 (DnaJ heat shock protein family (Hsp40) member C6)
- ADI1 (acireductone dioxygenase 1)
- IFI27 (interferon alpha inducible protein 27)
- H1-2 (H1.2 linker histone, cluster member)
- PRKDC (protein kinase, DNA-activated, catalytic subunit)
- CCDC85B (coiled-coil domain containing 85B)
- SORL1 (sortilin related receptor 1)
- FZD7 (frizzled class receptor 7)
- F3 (coagulation factor III, tissue factor)
- NDRG1 (N-myc downstream regulated 1)
- MCAM (melanoma cell adhesion molecule)

Decreased expression (33):
- ARL4C (ARF like GTPase 4C)
- C5 (complement C5)
- CCL2 (C-C motif chemokine ligand 2)
- CEACAM5 (CEA cell adhesion molecule 5)
- CP (ceruloplasmin)
- FN1 (fibronectin 1)
- GUCY1A1 (guanylate cyclase 1 soluble subunit alpha 1)
- GUCY1B1 (guanylate cyclase 1 soluble subunit beta 1)
- HMOX1 (heme oxygenase 1)
- IGFBP3 (insulin like growth factor binding protein 3)
- KRT19 (keratin 19)
- LXN (latexin)
- LY6E (lymphocyte antigen 6 family member E)
- MLPH (melanophilin)
- MMP7 (matrix metallopeptidase 7)
- NNMT (nicotinamide N-methyltransferase)
- NPAS2 (neuronal PAS domain protein 2)
- NTS (neurotensin)
- PDLIM5 (PDZ and LIM domain 5)
- POSTN (periostin)
- PTGS2 (prostaglandin-endoperoxide synthase 2)
- RAP1GAP (RAP1 GTPase activating protein)
- RGS2 (regulator of G protein signaling 2)
- SEL1L3 (SEL1L family member 3)
- SEZ6L2 (seizure related 6 homolog like 2)
- SNAP25 (synaptosome associated protein 25)
- SORBS3 (sorbin and SH3 domain containing 3)
- TFPI (tissue factor pathway inhibitor)
- TFPI2 (tissue factor pathway inhibitor 2)
- TIMP1 (TIMP metallopeptidase inhibitor 1)
- TM4SF1 (transmembrane 4 L six family member 1)
- TNNT1 (troponin T1, slow skeletal type)
- VAV3 (vav guanine nucleotide exchange factor 3)

Gene set: BRD-K54606188_(+)-JQ1_A549_24_h_0.04_um
